Organism: Homo sapiens
Source: Enrichr library LINCS L1000 Chem Pert
Set type: genes differentially expressed after treatment with a drug or compound
Resource: https://clue.io/

Up-regulated or higher (36):
- EP300 (EP300 lysine acetyltransferase)
- NAV2 (neuron navigator 2)
- GPATCH1 (G-patch domain containing 1)
- PLS1 (plastin 1)
- NR2E3 (nuclear receptor subfamily 2 group E member 3)
- RNF34 (ring finger protein 34)
- EDA (ectodysplasin A)
- WWOX (WW domain containing oxidoreductase)
- PTK2B (protein tyrosine kinase 2 beta)
- CCDC144A (coiled-coil domain containing 144A)
- NQO2 (N-ribosyldihydronicotinamide:quinone dehydrogenase 2)
- ADD3 (adducin 3)
- DICER1 (dicer 1, ribonuclease III)
- HUNK (hormonally up-regulated Neu-associated kinase)
- PTPRJ (protein tyrosine phosphatase receptor type J)
- ABHD2 (abhydrolase domain containing 2, acylglycerol lipase)
- HSP90B1 (heat shock protein 90 beta family member 1)
- HOXA2 (homeobox A2)
- ANXA2P2 (annexin A2 pseudogene 2)
- BCL10 (BCL10 immune signaling adaptor)
- MAP4K5 (mitogen-activated protein kinase kinase kinase kinase 5)
- MAPRE3 (microtubule associated protein RP/EB family member 3)
- ANXA2P1 (annexin A2 pseudogene 1)
- COL1A1 (collagen type I alpha 1 chain)
- ETF1 (eukaryotic translation termination factor 1)
- AQP1 (aquaporin 1 (Colton blood group))
- ADH5 (alcohol dehydrogenase 5 (class III), chi polypeptide)
- HFE (homeostatic iron regulator)
- NOS3 (nitric oxide synthase 3)
- CD81 (CD81 molecule)
- ADRA1A (adrenoceptor alpha 1A)
- CGA (glycoprotein hormones, alpha polypeptide)
- BCKDK (branched chain keto acid dehydrogenase kinase)
- DENND1C (DENN domain containing 1C)
- TMEM109 (transmembrane protein 109)
- ENTPD6 (ectonucleoside triphosphate diphosphohydrolase 6)

Down-regulated or lower (14):
- AJAP1 (adherens junctions associated protein 1)
- CSTF1 (cleavage stimulation factor subunit 1)
- DPP6 (dipeptidyl peptidase like 6)
- DTX2 (deltex E3 ubiquitin ligase 2)
- HOXA10 (homeobox A10)
- IGFBP1 (insulin like growth factor binding protein 1)
- ITCH (itchy E3 ubiquitin protein ligase)
- KDELR2 (KDEL endoplasmic reticulum protein retention receptor 2)
- NCK2 (NCK adaptor protein 2)
- PAX8 (paired box 8)
- PTPRK (protein tyrosine phosphatase receptor type K)
- RFX5 (regulatory factor X5)
- RXYLT1 (ribitol xylosyltransferase 1)
- TSPAN4 (tetraspanin 4)

Gene list: CPC006 PC3 6H-perhexiline maleate-10.0
